# ZFP36L3 Yolk sac knockout GSE66138

Organism: Mus musculus
Source: Enrichr library RNA-Seq Disease Gene and Drug Signatures from GEO
Set type: genes differentially expressed between conditions of a GEO RNA-seq study
Resource: http://www.ncbi.nlm.nih.gov/geo/

Up-regulated or higher (499):
Dnaaf9, Aass, Abat, Abca1, Abca3, Abcb1b, Abcc2, Abcc5, Abhd12, Abhd2, Acadm, Aco2, Acsl5, Acss1, Acta2, Actb, Actg1, Actn1, Actn4, Actr2, Actr3, Adam9, Adgrf5, Adgrg1, Adipor1,
Aff4, Afp, Ago2, Agrn, Agt, Ahcyl2, Ahsg, Ak4, Akap13, Alb, Aldh18a1, Aldh3a2, Aldob, Amfr, Ank, Ankrd17, Ap1ar, Ap2a2, Ap3d1, Aplp1, Apoa2, Apoa4, Apob, Apoc2, App,
Aqp8, Arcn1, Arf1, Arfgef2, Arhgdia, Arhgef5, Arhgef6, Arl6ip1, Arrdc3, Atp13a3, Atp1b1, Atp1b3, Atp2a2, Atp2a3, Atp2c1, Atp5f1a, Atp5f1b, Atp6ap1, Atp6v0a1, Atp6v0c, Atp6v1a, Atp6v1b2, Atp6v1c1, Atp7a, Atp7b,
AU015836, AU040320, Bag6, C2cd2l, Calm3, Calu, Canx, Cd164, Cdc42bpb, Cdc50a, Cdc50b, Cdc73, Cdh1, Cdhr2, Ceacam11, Ceacam12, Ceacam14, Ceacam5, Cep290, Cers2, Cfb, Cgn, Chdh, Chuk, Ckap4,
Clcn3, Clcn5, Clic4, Clic5, Clic6, Clint1, Clip1, Cltc, Cmtm4, Cnot1, Col18a1, Col1a1, Col27a1, Col3a1, Col6a2, Copa, Copg1, Cpeb4, Creg1, Crim1, Csf1r, Ctnna1, Ctnnb1, Cts3, Cts6,
Ctsb, Ctsh, Ctsj, Ctsl, Ctsm, Ctsq, Ctsz, Cttn, Cubn, Cul7, Dab2, Ddb1, Ddx3y, Dgat2, Dgkd, Dhcr24, Diaph1, Dlst, Dmxl1, Dnajb11, Dnajc6, Dnmt3a, Dsp, Dst, Dstn,
Dusp9, Dync1h1, Edem3, Eef2, Eeig2, Eif2ak3, Eif2s3y, Eif4ebp2, Eif4g1, Eif4g2, Eif5, Eln, Emilin1, Emp1, Epas1, Epb41l1, Eps8, Eps8l2, Ern1, Ero1a, Etnk1, Ezr, F2rl1, Fam20b, Fam91a1,
Fasn, Fat1, Fbn2, Fbp2, Fbxw11, Fga, Fgg, Flna, Flnb, Flt1, Fmo1, Fn1, Fnd3c2, Fndc3a, Fndc3b, Furin, Gak, Galnt11, Galnt3, Ganab, Gc, Gcnt2, Gdi1, Gfpt1, Ggt1,
Gjb2, Glg1, Gm28661, Ceacam23, Gnai3, Gnb1, Gng12, Golga4, Golm1, Gpam, Gpx3, Gramd1b, Gsn, Guca2b, Gys1, H1f2, Habp2, Hadh, Hadha, Hdac6, Hdlbp, Hectd1, Heph, Hif1a, Hip1r,
Hmgcr, Hnf4a, Hsd17b12, Hsd17b4, Hsd17b7, Hsp90b1, Hspa5, Hspd1, Hspg2, Huwe1, Hyou1, Igf2r, Igfbp1, Ints3, Iqgap1, Iqgap2, Itfg1, Itga6, Itgav, Itgb1, Itgb4, Itpr3, Kcnj15, Kif13b, Kif5b,
Kifc3, Kmt5a, Lamb2, Lamb3, Lamc1, Lamp1, Lasp1, Ldha, Ldlr, Lepr, Lgmn, Limk2, Lin7c, Lipa, Lipg, Lman1, Lmo7, Lmtk2, Lrp2, Lrp5, Macf1, Man1a, Manba, Maob, Map2k1,
Map4, Map4k4, Mapk6, Mbtps1, Mcfd2, Mdh2, Mef2d, Meltf, Mfsd1, Mgat3, Mia2, Mlec, Morc4, Mpzl1, Mttp, Myh11, Myh9, Mylk, Myo18a, Myo1c, Myo6, Napg, Nbr1, Nckap1, Ndufs2,
Nedd4, Net1, Neu1, Nherf1, Nhlrc3, Nid1, Nisch, Nnt, Noct, Nomo1, Npl, Odc1, Ogdh, P4hb, Pacsin2, Pakap, Pank3, Pappa2, Patj, Pdcd6ip, Pdhb, Pdia4, Pdia6, Pdpk1, Pdzd2,
Pdzk1, Peds1, Peg3, Pfkp, Phgdh, Pi4k2b, Pip4k2c, Pip5k1b, Pklr, Pkm, Plec, Plod1, Plod3, Pls1, Pmaip1, Pmpca, Postn, Prl2b1, Prl2c2, Prl2c3, Prl2c5, Prl3b1, Prl7a2, Prl7d1, Prl8a8,
Prl8a9, Prpf8, Prrc2a, Prrc2b, Prxl2a, Psap, Psat1, Psg-ps1, Psg16, Psg18, Psg21, Psg23, Psg25, Psg27, Psg28, Ptprf, Pttg1ip, Rab1a, Rab7, Rad21, Ralbp1, Rap1gap2, Rapgef1, Rbm47, Rbp4,
Rcan1, Rgl1, Rhpn2, Rnase4, Rnf14, Rnf141, Rpn2, Rps6ka6, Rreb1, Rybp, S100g, Scap, Scpep1, Sec23a, Sec24c, Sec24d, Sec31a, Sec61a1, Sel1l, Selenop, Selenot, Sema4a, Sema4g, Serinc1, Serinc3,
Serpine1, Serpinf2, Sfmbt1, Sft2d2, Sgk2, Sgpl1, Shisa5, Sin3b, Sipa1l2, Sipa1l3, Slc12a7, Slc13a4, Slc20a1, Slc25a17, Slc2a1, Slc34a2, Slc39a4, Slc39a5, Slc43a2, Slc44a4, Slc45a4, Slc4a2, Slc9a6, Slco2a1, Sod3,
Son, Sorbs1, Sord, Spag9, Spen, Spon2, Sptbn1, Srebf1, Srebf2, Srpra, Srrm2, Ssr3, St3gal1, Steap4, Stt3a, Stx3, Stx7, Suco, Supt6, Susd2, Svil, Tagln, Tagln2, Tbc1d1, Tbc1d13,
Tex2, Tgfbi, Tgfbr1, Tgoln1, Tinagl1, Tln1, Tm9sf3, Tmbim6, Tmed10, Tmed2, Tmem64, Tmem87b, Tmprss2, Tmtc3, Tnks2, Tomm20, Tpbpa, Tpbpb, Tpcn1, Tpd52, Tpm3, Tpm4, Tpp1, Trf, Trip12,
Tspan14, Tspan9, Ttr, Tuba1c, Tulp4, Twf1, Twsg1, Ubqln1, Ubr5, Uggt1, Ugt1a7c, Unc5b, Uso1, Usp47, Usp9x, Vil1, Wdr1, Wnk1, Wsb2, Wwc2, Zdhhc9, Zfp36l1, Zim1, Zswim8

Down-regulated or lower (497):
Qng1, Magec2, A2m, Abcd4, AC149090, AC152063, Acat2, Adh5, Aebp1, Ahcy, Ahnak, Alas2, Aldoa, Ano1, Anp32a, Anp32b, Anxa1, Anxa2, Anxa8, Apoa1, Apoc1, Apoe, Apoh, Aprt, Arpc2,
Arrdc4, Atp1a1, Atp6v0a4, Atxn7l3b, B2m, BC005537, Bcam, Bex1, Bex2, Bex3, Bex4, Bglap3, Bgn, Bicc1, Bmf, Bnip3l, Bpgm, Bsg, Bst2, Btf3, Btg1, C130074G19Rik, C2, C3, C4b,
C6, Calcoco1, Calr, Cat, Cav1, Cavin1, Cavin2, Cbx7, Ccdc80, Ccnd3, Cct8, Cd2ap, Cd63, Cdk4, Cdkn1c, Cdv3, Chi3l1, Chrnb1, Clca3a1, Cldn2, Cldn3, Cldn4, Cldn7, Clic1, Clk1,
Clu, Cnbp, Col11a1, Col12a1, Col14a1, Col16a1, Col1a2, Col2a1, Col4a1, Col4a2, Col4a5, Col5a1, Col5a2, Col9a2, Col9a3, Cpe, Crip1, Crot, Ctdsp2, Ctsd, Cyp11a1, Cyp21a1, Cyp51, Nopchap1, Dcn,
Ddah1, Ddx5, Ddx60, Dhx9, Dlk1, Dnaja1, Dnajc7, Dpp7, Dynll2, Eef1a1, Eef1b2, Eef1g, Ehd3, Eif1, Eif2s3x, Eif3f, Eif4a2, Eif5b, Emp2, Eno1, Entpd2, Epcam, Esd, Fabp5, Fcgrt,
Fdft1, Fdps, Fem1b, Fgb, Fkbp4, Fmo5, Folr1, Foxo4, Fth1, Ftl1, Fus, Gabarap, Gabrp, Gapdh, Gas6, Gdi2, Ghr, Glul, Gm10275, Uba52rt, Gm15500, GM15662, Mtrnr2l7, Gm28438, Gm28439,
Gm42927, Gm5641, Gm7536, Gm8113, Gm9843, Gnas, Gng5, Gpc3, Gprasp1, Gpx1, Grb10, Grb7, Grip2, Gstm1, Gsto1, H2-K1, H2-Q10, H2-T23, H3f3a, H6pd, Hba-a1, Hba-a2, Hba-x, Hbb-bs, Hbb-bt,
Hbb-y, Hdac5, Hdgf, Hexa, Hexb, Hgd, Hmgb1, Hmgcs1, Hmgcs2, Hmgn1, Hmox1, Hnrnpa0, Hnrnpa1, Hnrnpa2b1, Hnrnpf, Hnrnpu, Hnrnpul2, Hprt1, Hsd17b2, Hsd3b1, Hsp90aa1, Hsp90ab1, Hspa8, Hspb1, Idh1,
Idi1, Ifi27, Igf2, Igfbp4, Ik, Insig1, Irf6, Islr, Itih3, Itm2b, Itpr2, Kcnh1, Klhl13, Kng1, Krt15, Krt18, Krt19, Krt5, Krt7, Lama1, Lama5, Lamp2, Laptm4a, Lars2, Ldb1,
Lgals9, Lox, Lpcat3, Lpl, Lss, Ltbp1, Luc7l3, Lum, Maf, Mal, Marcks, Marcksl1, Matr3, Mcl1, Mcoln3, Me1, Mest, Mgst1, Mgst3, Mkrn1, Morf4l2, Mrfap1, Msln, mt-Atp6, mt-Atp8,
mt-Co1, mt-Co2, mt-Co3, mt-Cytb, mt-Nd1, mt-Nd2, mt-Nd3, mt-Nd4, mt-Nd4l, mt-Nd5, mt-Nd6, Mt1, Mt2, Muc16, Mvd, Myl6, Naca, Nap1l1, Nme2, Nnat, Npm1, Npr1, Nr3c1, Nucleolin, Nxf7,
Oasl2, Oaz1, Pabpc1, Paf1, Paip2, Parp14, Parp9, Pcbp1, Pcbp2, Pcsk9, Pcyt1a, Pdia3, Pdzk1ip1, Peg10, Pgam1, Pgd, Pgrmc1, Pla2g4a, Plagl1, Plg, Plgrkt, Pmp22, Pnp, Ppia, Ppib,
Ppp1cb, Ppp2r5a, Ppp3ca, Prap1, Prdx1, Prnp, Proc, Prpf19, Psme1, Ptges3, Ptma, Ptms, Ptp4a2, Pygl, Rack1, Rbbp4, Rbbp7, Rbm3, Rbm5, Rbms1, Rbpms, Rdh11, Rhoa, Rhobtb1, Rhox5,
Rnf213, Rnh1, Rpl10-ps3, Rpl10a, Rpl11, Rpl13, Rpl13a, Rpl14, Rpl15, Rpl17, Rpl18, Rpl18a, Rpl19, Rpl21, Rpl22, Rpl22l1, Rpl23, Rpl23a, Rpl24, Rpl26, Rpl27-ps3, Rpl28, Rpl28-ps1, Rpl29, Rpl3,
Rpl30, Rpl31, Rpl31-ps8, Rpl32, Rpl34, Rpl35, Rpl35a, Rpl36a, Rpl37, Rpl37a, Rpl38, Rpl39, Rpl4, Rpl41, Rpl6, Rpl7, Rpl7a, Rpl8, Rpl9, Rplp0, Rplp1, Rplp2, Rps10, Rps11, Rps12,
Rps13, Rps14, Rps15, Rps15a, Rps16, Rps16-ps2, Rps17, Rps18, Rps19, Rps2, Rps20, Rps21, Rps23, Rps24, Rps25, Rps26, Rps27, Rps27a, Rps28, Rps29, Rps3, Rps3a1, Rps4x, Rps5, Rps6,
Rps7, Rps8, Rps9, Rpsa, Rsrp1, Rtp4, S100a10, S100a11, S100a6, Saa3, Samd9l, Samhd1, Sat1, Sc5d, Scd2, Sdhd, Sec62, Selenbp1, Selenow, Serbp1, Serf2, Serpina1a, Serpina1b, Serpina1c, Serpina1d,
Serpinb6a, Serpinh1, Set, Sfi1, Sfpq, Sfrp1, Sgce, Sh2d4a, Slc16a12, Slc23a3, Slc30a2, Slc39a8, Slc40a1, Smarca1, Smarca5, Snhg11, Sod1, Sparc, Spink1, Spint1, Spint2, Spp2, Sprr2a2, Sptlc2, Sqstm1,
Srsf1, Srsf2, Srsf5, Srsf7, Ssb, St13, Sub1, Sumo2, Tceal8, Tceal9, Tcn2, Tcp1, Tff3, Thbs1, Tkt, Tmc4, Tmem165, Tmem176b, Tmsb10, Tmsb4x, Tmt1b, Tnc, Tpd52l2, Tpt1, Trim12c,
Trp53inp1, Tsc22d1, Tspan8, Txn1, Txnip, Txnl1, Ubb, Ubc, Ube2h, Ube2r2, Upk1b, Upk3b, Uqcrh, Vim, Vtn, Yy1, Zc3h11a, Zfp36l3, Zfyve21, Zfp568, Zscan26, Zwint

Study: GSE66138
